Set: CPC015 MCF7 6H-ivermectin-10.0
Species: Homo sapiens
Database: Enrichr library LINCS L1000 Chem Pert
Set type: genes differentially expressed after treatment with a drug or compound
Resource: https://clue.io/

Up-regulated or higher (14):
APMAP, ARHGEF3, ATP2B1, BAHCC1, CCL18, CEP76, HLA-DRA, HLF, IL6ST, KBTBD11, REEP4, TMEM230, TRIM13, TRPM3

Down-regulated or lower (7):
- BLOC1S1 (biogenesis of lysosomal organelles complex 1 subunit 1)
- CAV1 (caveolin 1)
- FAM53B (family with sequence similarity 53 member B)
- MPP3 (MAGUK p55 scaffold protein 3)
- NMT1 (N-myristoyltransferase 1)
- PPID (peptidylprolyl isomerase D)
- TERF2IP (TERF2 interacting protein)
